Gene list: prochlorperazine-2675
Species: Homo sapiens
Database: Harmonizome dataset CMAP Signatures of Differentially Expressed Genes for Small Molecules
Set type: small molecule perturbation
Association: gene-small molecule associations by differential expression of gene following small molecule perturbation
Measurement: gene expression by microarray

Increased expression (100):
- ABCB6 (ATP binding cassette subfamily B member 6 (LAN blood group))
- AFDN-DT (AFDN divergent transcript)
- ANXA2 (annexin A2)
- ANXA2P2 (annexin A2 pseudogene 2)
- ARID5B (AT-rich interaction domain 5B)
- ATP2B1 (ATPase plasma membrane Ca2+ transporting 1)
- AURKA (aurora kinase A)
- AXL (AXL receptor tyrosine kinase)
- BAG3 (BAG cochaperone 3)
- BORCS6 (BLOC-1 related complex subunit 6)
- CCL20 (C-C motif chemokine ligand 20)
- CCL4 (C-C motif chemokine ligand 4)
- CCN3 (cellular communication network factor 3)
- CD83 (CD83 molecule)
- CD86 (CD86 molecule)
- CMAHP (cytidine monophospho-N-acetylneuraminic acid hydroxylase, pseudogene)
- CNNM2 (cyclin and CBS domain divalent metal cation transport mediator 2)
- CRNN (cornulin)
- CXCL8 (C-X-C motif chemokine ligand 8)
- DNAH7 (dynein axonemal heavy chain 7)
- DNAJB4 (DnaJ heat shock protein family (Hsp40) member B4)
- DNMBP (dynamin binding protein)
- DOP1A (DOP1 leucine zipper like protein A)
- DUSP4 (dual specificity phosphatase 4)
- EGR2 (early growth response 2)
- EGR3 (early growth response 3)
- ENPP2 (ectonucleotide pyrophosphatase/phosphodiesterase 2)
- FAM114A1 (family with sequence similarity 114 member A1)
- FCMR (Fc mu receptor)
- FLOT1 (flotillin 1)
- FTH1 (ferritin heavy chain 1)
- GABARAPL1 (GABA type A receptor associated protein like 1)
- GBP2 (guanylate binding protein 2)
- GEM (GTP binding protein overexpressed in skeletal muscle)
- GNLY (granulysin)
- GOLGA2 (golgin A2)
- HIPK3 (homeodomain interacting protein kinase 3)
- HIVEP1 (HIVEP zinc finger 1)
- HIVEP2 (HIVEP zinc finger 2)
- IDS (iduronate 2-sulfatase)
- IER3 (immediate early response 3)
- IFI30 (IFI30 lysosomal thiol reductase)
- IFIT1 (interferon induced protein with tetratricopeptide repeats 1)
- IFIT3 (interferon induced protein with tetratricopeptide repeats 3)
- IL24 (interleukin 24)
- IL3RA (interleukin 3 receptor subunit alpha)
- INCENP (inner centromere protein)
- ING2 (inhibitor of growth family member 2)
- INHBA (inhibin subunit beta A)
- KLF2 (KLF transcription factor 2)
- KLF6 (KLF transcription factor 6)
- KYNU (kynureninase)
- LGALS3 (galectin 3)
- LHFPL2 (LHFPL tetraspan subfamily member 2)
- MAFF (MAF bZIP transcription factor F)
- MAN1A1 (mannosidase alpha class 1A member 1)
- MTUS1 (microtubule associated scaffold protein 1)
- NAB1 (NGFI-A binding protein 1)
- NDUFA2 (NADH:ubiquinone oxidoreductase subunit A2)
- NFKBIA (NFKB inhibitor alpha)
- NR4A2 (nuclear receptor subfamily 4 group A member 2)
- NR4A3 (nuclear receptor subfamily 4 group A member 3)
- NRP2 (neuropilin 2)
- NT5E (5'-nucleotidase ecto)
- NUPR1 (nuclear protein 1, transcriptional regulator)
- OLR1 (oxidized low density lipoprotein receptor 1)
- P2RX7 (purinergic receptor P2X 7)
- PAPSS2 (3'-phosphoadenosine 5'-phosphosulfate synthase 2)
- PDE4DIP (phosphodiesterase 4D interacting protein)
- PDGFA (platelet derived growth factor subunit A)
- PHACTR1 (phosphatase and actin regulator 1)
- PHLDA1 (pleckstrin homology like domain family A member 1)
- PLEKHF1 (pleckstrin homology and FYVE domain containing 1)
- PLPP1 (phospholipid phosphatase 1)
- PPARG (peroxisome proliferator activated receptor gamma)
- PRKAG2 (protein kinase AMP-activated non-catalytic subunit gamma 2)
- PRKCI (protein kinase C iota)
- PTGER4 (prostaglandin E receptor 4)
- RCAN1 (regulator of calcineurin 1)
- RGS1 (regulator of G protein signaling 1)
- RGS13 (regulator of G protein signaling 13)
- RGS2 (regulator of G protein signaling 2)
- RHOB (ras homolog family member B)
- RPS6KA6 (ribosomal protein S6 kinase A6)
- SGK1 (serum/glucocorticoid regulated kinase 1)
- SLAMF7 (SLAM family member 7)
- SPP1 (secreted phosphoprotein 1)
- SPRR2B (small proline rich protein 2B)
- SQSTM1 (sequestosome 1)
- SRD5A2 (steroid 5 alpha-reductase 2)
- STON1 (stonin 1)
- STX11 (syntaxin 11)
- SULT2B1 (sulfotransferase family 2B member 1)
- TFF2 (trefoil factor 2)
- TNFAIP6 (TNF alpha induced protein 6)
- TUBB2A (tubulin beta 2A class IIa)
- UAP1L1 (UDP-N-acetylglucosamine pyrophosphorylase 1 like 1)
- UBTD1 (ubiquitin domain containing 1)
- ULBP2 (UL16 binding protein 2)
- VCAN (versican)

Decreased expression (98):
SLITRK5, DDN, KRT81, FURIN, TSPAN5, GATA6, AOAH, HYAL2, MANSC1, LTC4S, RIN2, NFE2, C1RL, CX3CR1, GRB7, MS4A6A, SULT1B1, PLA2G15, MXD3, SIDT1, SPIDR, RNASE2, CRYL1, MMP9, FRMPD1,
CILK1, TMEM212, CDHR2, BNC2, CEP70, S1PR4, BBOF1, H2BC10, MTSS2, TNNT1, FBRS, LY6D, CLIP2, PYCR3, HAMP, SYTL2, EYA3, TONSL, ASGR2, NAG18, ENTPD5, CGA, KDM5C, PIK3CG, FBXW4P1,
CXCR2, S100A9, SPINT1, KLF1, SPTLC3, PLPPR3, ZNF226, LRRC20, CPNE7, PRKCZ, ZNF250, CCR2, TERT, TTLL1, DEAF1, MBL1P, SPACA9, C8A, P2RY6, C22orf46P, KHDRBS2, ELOA2, FAM86B1, DSPP, TSC22D4,
TFAP4, CNN1, MAP3K14, CLDN3, SLC8B1, GAMT, OCLN, GNG7, RBFOX1, CACNA2D3, CCDC106, SEMA3G, H2BC15, TAGLN, THBS4, SLC16A6, IL1B, TGM5, EPHB6, PDLIM2, PKD1L1-AS1, ANXA3, SIX3
